Organism: Homo sapiens
Source: DSigDB
Evidence: expression signature from Connectivity Map microarrays

Up in PC3 cells (5):
- RIGI (RNA sensor RIG-I)
- IRF9 (interferon regulatory factor 9)
- HERPUD1 (homocysteine inducible ER protein with ubiquitin like domain 1)
- MX1 (MX dynamin like GTPase 1)
- IFI6 (interferon alpha inducible protein 6)

Compound: amiloride
